Gene set: BRD-K97934318
Species: Homo sapiens
Database: Harmonizome dataset LINCS L1000 CMAP Chemical Perturbation Consensus Signatures
Set type: small molecule perturbation
Association: gene-small molecule associations by differential expression of gene following small molecule perturbation
Measurement: gene expression by L1000 assay

Increased expression (195):
SNX13, ARNT2, SRF, OFD1, CCPG1, PANK4, CD6, MYO9A, RNASEL, PEX11A, ROPN1B, MFAP3L, DDX24, KPNA6, NARF, TRIM27, H2BC21, EGF, TAX1BP1, ALG6, GCNT2, MFSD1, EIF2AK2, RUBCN, SLC6A16,
RAC1, HGSNAT, ATP6V0E1, FOXO3, CEMIP, IKBKB, MMP3, UGT8, PLEKHB2, DDI2, MMP20, GPNMB, QSOX1, UBQLN2, CENPM, SNX2, ARHGAP45, USP47, MIOS, LCMT1, TMEM158, TRIM52, LRP2BP, BANP, LUC7L,
GTPBP1, MKLN1, FRK, POLR2A, FAM184A, OGFOD2, NALF2, FBXO7, GOLGB1, CASC3, SND1, TPP1, CDK11A, MARCHF8, DCT, GGA2, PHF21A, FGF2, SLC30A4, MORC2, CTC1, ATG2A, PLAAT1, TUBAL3, FAT1,
NGLY1, NUMA1, ZNF672, HINFP, B4GALT3, ADPGK, ZNF287, ING2, PBX1, H1-5, E2F6, SQSTM1, MAGED1, MARF1, SELENBP1, PDXDC1, ARHGAP17, MEPCE, SLC25A4, PTPRF, PMEL, DRC9, ASIC3, SETX, SDR39U1,
ANKRD55, SEMA3E, TNFSF13, ANKZF1, GOLGA8H, RETREG3, CASP9, ATP6V0A1, CABYR, CYB5R3, TOMM70, GK3, CRABP1, CFAP45, ADAT1, CALCOCO2, ZKSCAN5, VTCN1, POFUT2, SACM1L, SLC5A6, CREB3L2, NFATC2IP, HMGXB3, PLA2G7,
TRMT5, CNNM1, DGS2, NPHP4, NUPR1, STX4, TRIP11, INTS15, OBSL1, AGO4, IST1, NXF1, GAPDHS, ATP6V1E1, TBC1D10B, OS9, LYZ, THUMPD1, TTC19, SELPLG, TMCO1, TERF2IP, ZBTB24, LINC02249, CCSER2,
CCDC121, RGS13, CSN1S1, DPF1, TNFAIP8, PIKFYVE, PIK3R3, TP53I11, CLSTN1, POGLUT1, C14orf132, FNBP1L, NASP, MTMR14, MARCO, USP1, ARSB, GRIK2, GOLGA4, EFNA1, HDLBP, NOVA1, IFT70A, KLHL25, HEXA,
BTF3P11, ZFAND6, GCC2, POLR2B, ALOX5, PPIE, LYST, CERK, MAOB, MRNIP, RFWD3, AP3M2, DRG1, RNF40, NCAM1, PIAS1, SLC35A2, WWP2, COASY, BTAF1

Decreased expression (227):
AGL, ZNF395, AGPS, TTPAL, PGF, SH3PXD2A, OR2H2, ATF7, FOXP3, IVL, CCND2, C10orf95, TM9SF4, RC3H2, SPIDR, CTBP1, BICD2, TAF2, CHRM5, TBC1D2, CNIH3, SLC6A3, ZNF551, CDK18, MCC,
VWA8, SRPX2, OR1A2, SLC17A4, PSTPIP1, URM1, UBR5, PRRG3, FMNL1, ZNF706, PSMD5, SUGCT, CYC1, PDE6G, PRB1, CCDC85C, RAPGEF3, PREX2, SNRPE, PRR4, FKTN, GRPEL1, SPRY2, NDUFA8, WDR43,
TGIF2, CRYBB3, VDAC1, PKD2L1, EBF2, HBE1, PADI3, HEYL, RPL26, SPRR3, ELOC, DYSF, GALNT6, UCHL3, PFKFB1, C1QBP, SLC6A15, REL, SLC17A9, CBL, FXN, S1PR1, GML, PNO1, RGCC,
KLK14, NTF3, MED13, DDA1, OXT, MRPS7, POLR2K, SCAF11, FGFBP1, C12orf43, GCM1, CYP2J2, VPS13B, PKIA, FBXW2, GPR35, RPL35, KCNA2, ALG5, MAPK13, ROBO4, DOC2B, DBH, LDB2, ABO,
LSP1, SPRR1A, DOCK6, TNFRSF10C, LPO, PSORS1C2, NAALADL1, MRPL13, SIX1, CBX2, PRB3, DNAJB5, TSPAN32, NLE1, MSC, MAL, DHRS12, LYPLA1, NTM, HNRNPK, ZBTB32, SPIN1, CLPP, MFAP2, DCAKD,
EHBP1, SEPTIN8, CDX4, PRKCG, IPO5, ERN2, NDST1, ITGB7, AVPR1B, SCN10A, PFDN4, DDX51, SHB, GALK1, CCNG1, TMLHE, CA6, MRPS22, PHC3, SERPINF2, NTAQ1, TRH, PTGER2, MDFI, ACYP1,
UPK2, RB1, ADAM19, GLRA2, UPB1, LHX5, SPN, HS6ST1, FSTL3, SOWAHC, TEAD3, CDH5, OSBPL7, DARS1, CCDC102B, CD70, C8orf33, AGPAT2, DCBLD2, HTR1F, CALML3, RBBP8, PPP5C, BCAT1, PTCD2,
ZFHX4, C1orf56, PHB1, ADGRA2, RARG, EDN1, SUCLA2, RGS5, UBTD1, SLC25A32, WSB2, MINDY3, SNN, ICAM3, KCNC3, TIMCC, SLC28A1, OTUB2, ABR, TRAK1, FHL2, TRIP10, GLTP, SLIRP, SARDH,
PAX7, KPNB1, TARS1, DUX4L8, EEF1D, JPT1, GTF3A, EFCC1, IGFALS, PSD4, OR7C1, IGF2-AS, TAF6L, VPS53, SET, MECOM, PGBD5, FAF2, RFC3, ISOC2, PRDX2, FABP3, ALPP, PRMT1, SIGMAR1,
PRDX4, EIF2B2
